# CRCGN015_MCF10A.TP53.M_24H:G21

Organism: Homo sapiens
Source: Harmonizome dataset Carcinogenome Chemical Perturbation Carcinogenicity Signatures
Set type: small molecule perturbation
Association: gene-small molecule perturbation associations by differential expression of gene following small molecule perturbation
Measurement: gene expression by L1000 assay

2,4-dinitrotoluene 11.0 um perturbation at 24 h in MCF10A.TP53.M (Carcinogenome)

Increased expression (50):
- NR3C1 (nuclear receptor subfamily 3 group C member 1)
- ANO10 (anoctamin 10)
- AMDHD2 (amidohydrolase domain containing 2)
- CASP2 (caspase 2)
- EPHB2 (EPH receptor B2)
- COMP (cartilage oligomeric matrix protein)
- SSR3 (signal sequence receptor subunit 3)
- EIF2S3 (eukaryotic translation initiation factor 2 subunit gamma)
- EIF5AL1 (eukaryotic translation initiation factor 5A like 1)
- MISP (mitotic spindle positioning)
- RBBP5 (RB binding protein 5, histone lysine methyltransferase complex subunit)
- MLLT11 (MLLT11 transcription factor 7 cofactor)
- ARPC4-TTLL3 (ARPC4-TTLL3 readthrough)
- NUTF2 (nuclear transport factor 2)
- ANAPC15 (anaphase promoting complex subunit 15)
- CENPE (centromere protein E)
- USP6 (ubiquitin specific peptidase 6)
- BAMBI (BMP and activin membrane bound inhibitor)
- LIPT1 (lipoyltransferase 1)
- FOXD1 (forkhead box D1)
- DOK5 (docking protein 5)
- CEPT1 (choline/ethanolamine phosphotransferase 1)
- DRAM1 (DNA damage regulated autophagy modulator 1)
- GSTK1 (glutathione S-transferase kappa 1)
- NFU1 (NFU1 iron-sulfur cluster scaffold)
- TRIM24 (tripartite motif containing 24)
- DPY19L1 (dpy-19 like C-mannosyltransferase 1)
- NXT2 (nuclear transport factor 2 like export factor 2)
- NDUFB7 (NADH:ubiquinone oxidoreductase subunit B7)
- POLR2F (RNA polymerase II, I and III subunit F)
- MTA2 (metastasis associated 1 family member 2)
- DHRS4 (dehydrogenase/reductase 4)
- HNRNPL (heterogeneous nuclear ribonucleoprotein L)
- SNX3 (sorting nexin 3)
- ODF2 (outer dense fiber of sperm tails 2)
- NOSIP (nitric oxide synthase interacting protein)
- MRPL18 (mitochondrial ribosomal protein L18)
- BAZ2B (bromodomain adjacent to zinc finger domain 2B)
- TLK1 (tousled like kinase 1)
- SHCBP1 (SHC binding and spindle associated 1)
- BMP6 (bone morphogenetic protein 6)
- PES1 (pescadillo ribosomal biogenesis factor 1)
- ODAM (odontogenic, ameloblast associated)
- CLOCK (clock circadian regulator)
- COL2A1 (collagen type II alpha 1 chain)
- THRAP3 (thyroid hormone receptor associated protein 3)
- HMGN3 (high mobility group nucleosomal binding domain 3)
- EFEMP1 (EGF-like fibulin extracellular matrix protein 1)
- BRMS1L (BRMS1 like transcriptional repressor)
- YIPF5 (Yip1 domain family member 5)

Decreased expression (65):
LDHD, YME1L1, KRT14, NT5DC2, NVL, BASP1, G3BP1, COG5, LAMB1, NELL2, ATP11B, RNF144A, IL2RA, MMP11, EXT1, CPB1, CMTR1, DEGS1, ZNF76, POMZP3, DUS4L, SMCHD1, CNIH4, SREBF1, ILF2,
FCMR, MAP3K11, GPR22, ANKRD26, RNF38, GREB1L, FADS2, CYP4F8, TRIM31, OXR1, CARTPT, KIF13B, PRKAR2B, STARD8, PHYHIP, BCAP29, BTNL8, CAVIN1, TMEM39B, NEIL1, PIGZ, IVNS1ABP, NID1, ADAM7, R3HDM2,
LGALS3BP, PLPP1, UNC13A, CD83, VCPKMT, ZFAND1, RPAP2, ATRNL1, CBLL1, C1QBP, FBXL7, SLC49A3, FBXO28, SSH1, CEACAM7
